Organism: Homo sapiens
Source: Harmonizome dataset NIBR DRUG-seq U2OS MoA Box Gene Expression Profiles
Set type: drug perturbation
Association: gene-drug perturbation associations by differential expression of gene following drug perturbation
Measurement: gene expression by RNA-seq

Increased expression (11):
- LSM7 (LSM7 homolog, U6 small nuclear RNA and mRNA degradation associated)
- TMEM258 (transmembrane protein 258)
- PSMB6 (proteasome 20S subunit beta 6)
- ATP5MF (ATP synthase membrane subunit f)
- FAU (FAU ubiquitin like and ribosomal protein S30 fusion)
- ATP5MC1 (ATP synthase membrane subunit c locus 1)
- UQCRQ (ubiquinol-cytochrome c reductase complex III subunit VII)
- PSMB3 (proteasome 20S subunit beta 3)
- NDUFA11 (NADH:ubiquinone oxidoreductase subunit A11)
- PFDN5 (prefoldin subunit 5)
- LGALS1 (galectin 1)

Decreased expression (2):
CALB2, NABP1

Gene set: AB-57-IZ37_0.1uM
Dose=0.1uM (Novartis)
